# ZNF786

Organism: Homo sapiens
Source: CM4AI KOLF21J CRISPRi Gene Perturbation Atlas, Harmonizome

Up-regulated genes (195):
GLP2R CKM OR2G6 FGA SMYD1 TAFA5 MT3 ALDH3A1 PITX1 SPATA22 B3GALT5 TTC9B MYLK2 PFN3 METTL14 OR9A4 LORICRIN SLC5A7 CWH43 CYP4V2 PECAM1 CLCA2 DDX4 SLC36A1 SOD1
TRPT1 RIMBP2 DUSP5 OR4M2 PRB4 MEI1 REELD1 SLC38A8 TOPAZ1 FOLR1 TGM5 PNLDC1 NOTUM RECQL SPI1 MAGIX LAMP5 MSX2 CHIT1 WNT16 LRG1 CS UTS2R UGT3A2 BTLA
CLDN9 SSTR5 USP43 TMIGD1 NBR1 TMEM72 PRSS38 DRC7 SLC35C1 C9orf152 ACOT4 PNMA8B LRRFIP2 ERVV-2 C9orf78 PSMB10 ABCA8 DUSP26 EMB HABP2 OGFRL1 C4BPA ANKRD62 APOL3 IL1B
C20orf202 C15orf62 TMCO2 TAL1 CLEC18C DDX53 TRPM8 EZHIP AVP UPK2 TCF23 C22orf42 ASIC3 OR2A12 C3orf22 OR52N5 MLC1 GPRC5A ADGRG1 WDR1 RABGAP1 PITRM1 CATIP MILR1 NPC1L1
JKAMP ACTL10 NDRG4 OR4F17 OTOR TACR2 WNT2 HSP90B1 TDRD9 KIAA1586 EPPIN SRPX2 TBX20 TMEM186 CD6 TMOD4 PDCD1LG2 LRRD1 GABRA6 C1QL2 MKRN3 ALX4 TF TRO WDR33
LRRC55 SHROOM4 TNFSF8 TBC1D8 TM4SF20 ALOX15B SLC39A12 SLC22A11 CLDN22 ATP13A5 STAP1 P2RX6 WNT6 CD5 PAX6 RGS19 SLC6A3 CLEC2L CCNI2 ADGRG5 CHST5 HBA1 MEPE MMP10 WFDC10A
DMTN MS4A4A MGAM2 ENOX1 FAF2 CIMIP3 DHFR S100B ANGPTL6 GNB3 GPR149 ZPLD1 AWAT1 TMA7B ANKRD22 OR2D3 ADGRG3 HAS1 POU2AF2 SLC35A2 P2RX4 VAV1 FATE1 ZNF224 SNRPB2
PTPRT NUDT8 FGF9 BPIFC MBD3 SPATA31E1 RGPD6 FYB1 PXDC1 SLC10A6 KIF3B MED22 PPP1R14D FRA10AC1 SLC7A3 ADORA3 RERG IL6 ZC3H11B PSMA8
